Organism: Homo sapiens
Source: Harmonizome dataset CMAP Signatures of Differentially Expressed Genes for Small Molecules
Set type: small molecule perturbation
Association: gene-small molecule associations by differential expression of gene following small molecule perturbation
Measurement: gene expression by microarray

Increased expression (100):
- A2M (alpha-2-macroglobulin)
- ADA2 (adenosine deaminase 2)
- AIRE (autoimmune regulator)
- ARHGEF15 (Rho guanine nucleotide exchange factor 15)
- ARMCX4 (armadillo repeat containing X-linked 4)
- ATP9A (ATPase phospholipid transporting 9A)
- BMP2 (bone morphogenetic protein 2)
- BTRC (beta-transducin repeat containing E3 ubiquitin protein ligase)
- C1orf105 (chromosome 1 open reading frame 105)
- CCDC40 (coiled-coil domain 40 molecular ruler complex subunit)
- CCDC71 (coiled-coil domain containing 71)
- CCN3 (cellular communication network factor 3)
- CDC14A (cell division cycle 14A)
- CDHR1 (cadherin related family member 1)
- CHN2 (chimerin 2)
- CLCF1 (cardiotrophin like cytokine factor 1)
- CLDN11 (claudin 11)
- COL1A1 (collagen type I alpha 1 chain)
- COPZ2 (coat protein complex I subunit zeta 2)
- CPED1 (cadherin like and PC-esterase domain containing 1)
- CR2 (complement C3d receptor 2)
- CRABP2 (cellular retinoic acid binding protein 2)
- DHRS12 (dehydrogenase/reductase 12)
- DHX34 (DExH-box helicase 34)
- DNAAF1 (dynein axonemal assembly factor 1)
- DNAJC4 (DnaJ heat shock protein family (Hsp40) member C4)
- DOP1B (DOP1 leucine zipper like protein B)
- DTNB (dystrobrevin beta)
- DUSP4 (dual specificity phosphatase 4)
- EPN1 (epsin 1)
- ETV1 (ETS variant transcription factor 1)
- EXOSC2 (exosome component 2)
- F2RL3 (F2R like thrombin or trypsin receptor 3)
- GNAT1 (G protein subunit alpha transducin 1)
- HEMK1 (HemK methyltransferase 1, mitochondrial release factors N(5)-glutamine)
- HLA-DQB1 (major histocompatibility complex, class II, DQ beta 1)
- HRH4 (histamine receptor H4)
- IFNA14 (interferon alpha 14)
- IL22 (interleukin 22)
- ING2 (inhibitor of growth family member 2)
- ITIH4 (inter-alpha-trypsin inhibitor heavy chain 4)
- KLHL35 (kelch like family member 35)
- LDLRAD4 (low density lipoprotein receptor class A domain containing 4)
- LILRB3 (leukocyte immunoglobulin like receptor B3)
- LIME1 (Lck interacting transmembrane adaptor 1)
- MAP3K6 (mitogen-activated protein kinase kinase kinase 6)
- MEFV (MEFV innate immunity regulator, pyrin)
- MIP (major intrinsic protein of lens fiber)
- MMP11 (matrix metallopeptidase 11)
- NAT2 (N-acetyltransferase 2)
- NCKIPSD (NCK interacting protein with SH3 domain)
- NKAIN1 (sodium/potassium transporting ATPase interacting 1)
- NOD2 (nucleotide binding oligomerization domain containing 2)
- NOS1 (nitric oxide synthase 1)
- NRG1 (neuregulin 1)
- OAS2 (2'-5'-oligoadenylate synthetase 2)
- OPCML (opioid binding protein/cell adhesion molecule like)
- PCBP4 (poly(rC) binding protein 4)
- PDZRN3 (PDZ domain containing ring finger 3)
- PHYHIP (phytanoyl-CoA 2-hydroxylase interacting protein)
- PKD1L1-AS1 (PKD1L1 antisense RNA 1)
- PLA2G1B (phospholipase A2 group IB)
- PNPLA4 (patatin like domain 4, phospholipase and triacylglycerol lipase)
- PON1 (paraoxonase 1)
- PPP2R5B (protein phosphatase 2 regulatory subunit B'beta)
- PRB1 (proline rich protein BstNI subfamily 1)
- PRELID3A (PRELI domain containing 3A)
- PRKCA (protein kinase C alpha)
- PTCRA (pre T cell antigen receptor alpha)
- PXN (paxillin)
- QTMAN (queuosine-tRNA mannosyltransferase)
- SCGN (secretagogin, EF-hand calcium binding protein)
- SCN10A (sodium voltage-gated channel alpha subunit 10)
- SEMA3A (semaphorin 3A)
- SFN (stratifin)
- SGPP1 (sphingosine-1-phosphate phosphatase 1)
- SH3BP2 (SH3 domain binding protein 2)
- SHB (SH2 domain containing adaptor protein B)
- SIGLEC7 (sialic acid binding Ig like lectin 7)
- SPN (sialophorin)
- SPOCK3 (SPARC (osteonectin), cwcv and kazal like domains proteoglycan 3)
- STARD13 (StAR related lipid transfer domain containing 13)
- SULT4A1 (sulfotransferase family 4A member 1)
- SYT5 (synaptotagmin 5)
- TAS2R14 (taste 2 receptor member 14)
- THBS1 (thrombospondin 1)
- TLN2 (talin 2)
- TRIM3 (tripartite motif containing 3)
- TTC38 (tetratricopeptide repeat domain 38)
- TTLL1 (TTL family tubulin polyglutamylase complex subunit L1)
- TUBG2 (tubulin gamma 2)
- UPK3B (uroplakin 3B)
- USP22 (ubiquitin specific peptidase 22)
- VDR (vitamin D receptor)
- VHL (von Hippel-Lindau tumor suppressor)
- XDH (xanthine dehydrogenase)
- XYLB (xylulokinase)
- ZCCHC4 (zinc finger CCHC-type containing 4)
- ZNF43 (zinc finger protein 43)
- ZNF747 (zinc finger protein 747)

Decreased expression (100):
- EGR1 (early growth response 1)
- ANKRD40 (ankyrin repeat domain 40)
- RGS2 (regulator of G protein signaling 2)
- PKN1 (protein kinase N1)
- SLC16A4 (solute carrier family 16 member 4)
- TMEM156 (transmembrane protein 156)
- TOPORS (TOP1 binding arginine/serine rich protein, E3 ubiquitin ligase)
- ENO2 (enolase 2)
- DNAL4 (dynein axonemal light chain 4)
- TMEM45A (transmembrane protein 45A)
- PLOD2 (procollagen-lysine,2-oxoglutarate 5-dioxygenase 2)
- GSTZ1 (glutathione S-transferase zeta 1)
- RASSF1 (Ras association domain family member 1)
- TMEM39B (transmembrane protein 39B)
- CLK1 (CDC like kinase 1)
- PPFIA4 (PPFI scaffold protein A4)
- SESN1 (sestrin 1)
- RFPL1S (RFPL1 antisense RNA 1)
- FASTKD5 (FASTK mitochondrial RNA regulator 5)
- BANP (BTG3 associated nuclear protein)
- PIK3C2A (phosphatidylinositol-4-phosphate 3-kinase catalytic subunit type 2 alpha)
- NDRG1 (N-myc downstream regulated 1)
- ENAH (ENAH actin regulator)
- MLLT11 (MLLT11 transcription factor 7 cofactor)
- STRN (striatin)
- PTGER2 (prostaglandin E receptor 2)
- MED15 (mediator complex subunit 15)
- PPIEL (peptidylprolyl isomerase E like (pseudogene))
- TIPARP (TCDD inducible poly(ADP-ribose) polymerase)
- NUP58 (nucleoporin 58)
- TWSG1 (twisted gastrulation BMP signaling modulator 1)
- RGS13 (regulator of G protein signaling 13)
- KAT2A (lysine acetyltransferase 2A)
- CHM (CHM Rab escort protein)
- CTPS2 (CTP synthase 2)
- SOAT1 (sterol O-acyltransferase 1)
- EPHX1 (epoxide hydrolase 1)
- SEMA4D (semaphorin 4D)
- SLC6A8 (solute carrier family 6 member 8)
- MINDY3 (MINDY lysine 48 deubiquitinase 3)
- CD1D (CD1d molecule)
- ATF3 (activating transcription factor 3)
- RPL23AP7 (ribosomal protein L23a pseudogene 7)
- MIS12 (MIS12 kinetochore complex component)
- LDAF1 (lipid droplet assembly factor 1)
- CD69 (CD69 molecule)
- SLC9A8 (solute carrier family 9 member A8)
- HILPDA (hypoxia inducible lipid droplet associated)
- FANCC (FA complementation group C)
- TRAPPC11 (trafficking protein particle complex subunit 11)
- ARMC7 (armadillo repeat containing 7)
- LY75 (lymphocyte antigen 75)
- SCML1 (Scm polycomb group protein like 1)
- ABCC4 (ATP binding cassette subfamily C member 4 (PEL blood group))
- ZBTB10 (zinc finger and BTB domain containing 10)
- TSPOAP1 (TSPO associated protein 1)
- DVL1 (dishevelled segment polarity protein 1)
- LOC157562
- RHOB (ras homolog family member B)
- PIP5K1C (phosphatidylinositol-4-phosphate 5-kinase type 1 gamma)
- PTGS2 (prostaglandin-endoperoxide synthase 2)
- F3 (coagulation factor III, tissue factor)
- LRCH3 (leucine rich repeats and calponin homology domain containing 3)
- CHCHD3 (coiled-coil-helix-coiled-coil-helix domain containing 3)
- GEM (GTP binding protein overexpressed in skeletal muscle)
- ADM (adrenomedullin)
- ZNF468 (zinc finger protein 468)
- PNOC (prepronociceptin)
- SNHG20 (small nucleolar RNA host gene 20)
- GPRC5C (G protein-coupled receptor class C group 5 member C)
- LINS1 (lines homolog 1)
- GUSBP3 (GUSB pseudogene 3)
- SLC17A5 (solute carrier family 17 member 5)
- POU2F1 (POU class 2 homeobox 1)
- ERCC6 (ERCC excision repair 6, chromatin remodeling factor)
- SERPINB2 (serpin family B member 2)
- WNT10B (Wnt family member 10B)
- MBD5 (methyl-CpG binding domain protein 5)
- CDK3 (cyclin dependent kinase 3)
- H2AC11 (H2A clustered histone 11)
- PLA2G12A (phospholipase A2 group XIIA)
- ZNF408 (zinc finger protein 408)
- HCAR3 (hydroxycarboxylic acid receptor 3)
- ZCCHC2 (zinc finger CCHC-type containing 2)
- TRIM5 (tripartite motif containing 5)
- ZSCAN5A (zinc finger and SCAN domain containing 5A)
- SGTA (small glutamine rich tetratricopeptide repeat co-chaperone alpha)
- ADRB2 (adrenoceptor beta 2)
- MTHFD2L (methylenetetrahydrofolate dehydrogenase (NADP+ dependent) 2 like)
- GYS1 (glycogen synthase 1)
- DNMBP (dynamin binding protein)
- OLR1 (oxidized low density lipoprotein receptor 1)
- AOAH (acyloxyacyl hydrolase)
- POMT1 (protein O-mannosyltransferase 1)
- ARID5B (AT-rich interaction domain 5B)
- EGR2 (early growth response 2)
- LINC00597 (long independently transcribed non-coding RNA 597)
- THBS3 (thrombospondin 3)
- LNPEP (leucyl and cystinyl aminopeptidase)
- TRIM52 (tripartite motif containing 52)

Gene set: tracazolate-2919
